Organism: Rattus norvegicus
Source: Enrichr library DrugMatrix
Set type: genes differentially expressed in rat or human cells and tissues after a compound
Resource: https://ntp.niehs.nih.gov/drugmatrix/

Up-regulated or higher (284):
Aadat, Abcc2, Abhd14b, Abtb2, Acly, Acsl1, Adhfe1, Adora3, Ahcy, Aifm1, Ak2, Akap4, Akr1c14, Akr1d1, Alb, Aldh3a2, Amfr, Apoa1, Apoc1, Arf4, Arf5, As3mt, Atp2b1, Atp5f1a, Atp5f1c,
Atp5mc1, Atp5mc3, Baat, Bag3, Banf1, Bckdhb, Bri3, C13h1orf115, C17h6orf62-ps1, C1s, C3, C4bpa, C5l1, Cavin3, Ccl22, Cd302, Cdc50a, Cdh1, Cebpa, Cert1, Chpt1, Chst10, Cideb, Cisd1, Clcn1,
Clp1, Comt, Cox7b, Cp, Cpt1a, Creg1, Ctdsp1, Cth, Cxxc5, Cyp1a2, Cyp3a18, Cyp3a23-3a1, Cyp3a9, Cyp7a1, Cyp8b1, Ddc, Ddx6, Dgat2, Dmgdh, Dpyd, Dusp2, Dusp7, Eci3, Eif5, Emc3,
Enpp3, Esd, Ethe1, Fasn, Fbp1, Fbxo9, Fetub, Fmo3, Fmo5, Ftcd, Furin, G0s2, Gabarap, Gbe1, Gc, Gcgr, Gchfr, Gdi2, Gldc, Glod5, Gls2, Glul, Gne, Gpnmb, Gys2,
Hacl1, Hadhb, Hal, Hand1, Hao2, Havcr1, Hdip1, Herpud1, Hmga2, Hmgn1, Hnrnpk, Hp, Hrg, Hsd17b10, Hsd17b2, Hsd17b6, HSD3B, Hspa5, Hspa8, Hspb8, Hspe1, Icam1, Immt, Inhbe, Isca2,
Isg20l1, Itih4, Ivd, Jade1, Kcna2, Lamp1, Larp4b, Lcat, Ldhal1, Lman1, LOC120101643, LOC120102456, LOC679725, Mag, Mgat3, Mgat4b, Mmp2, Mpdu1, Mrfap1, Mrpl41, Mrps5, Mrps7, Mst1, Mtch2, Mxd4,
Myh9, Ndufb11, Ndufb5, Ndufs2, Nfe2l2, Ninj1, Nit1, Nlgn2, Nptxr, Nrbp2, Nupr1, Oaf, Orm1, Os9, Osgin1, P4hb, Pabir1, Pah, Park7, Pawr, Pcbp1, Pcca, Pck1, Pecr, Perp,
Pgap6, Pgk1, Phb2, Pigr, Pnpla2, Pon2, Popdc2, Ppa1, Ppcs, Ppp2cb, Prelid1, Prodh1, Psenen, Psmd2, Ptpn11, Pts, Pxmp2, Rab11b, Rab5if, Rab6a, Rad23b, Rarres2, Rbp1, Rbpms2, Rcl1,
Rdh16, Reep6, Retreg1, Rnase4, Rnf10, Rpl6, Rrp7a, Sar1b, Scarb1, Scn4a, Scp2, Sdhb, Sdhd, Sds, Sec11a, Selenof, Selenop, Selenow, Serpina3c, Serpina3m, Serpina3n, Serpind1, Sert1, Shfl, Slc19a2,
Slc25a10, Slc25a30, Slc2a2, Slc37a4, Slc38a3, Slc38a4, Slc4a4, Slc7a12, Slc8a2, Slco2b1, Smim14, Snw1, Sorbs1, Sqor, Stard7, Stat3, Sts, Sult1a1, Sult1e1, Sult2a1, Dst, Syvn1, Tacr1, Taldo1, Tars1,
Tbca, Tcp1, Tfrc, Tgoln2, Timm10, Timm8a1, Tm4sf4, Tmed2, Tmem14c, Tmem150a, Tmem176a, Tmem205, Tmem38b, Tmt1a, Tspan31, Txn1, Ube2b, Ubl3, Ubqln1, Ugdh, UGT1A6, Uqcrh, Vdac2, Vdac3, Vegfa,
Vmp1, Vps51, Wbp2, Ybx3, Zc3h15-ps3, Zeb1, Zfhx4, Zfp36l1, Zfp36l2

Down-regulated or lower (316):
Sccpdh Pgam1 Lypla1 Otc Rpl23 Katnbl1 Prg2 Echs1 Clpx Gnmt Asic3 Rpl21 Npc2 Hprt1 Apcs Spp2 Abca8a Polg2 C1qc Vtn S100a9 Mrpl17 Slco1a1 RGD1565157 Stt3b
C1h11orf58 Itih3 Abi1 Cdo1 Prdx2 Atp6ap2 Pemt RGD1561181 Mlycd Sub1 Grhpr Sparc Erp29 Gckr Dus1l Rack1 Tst Tram1 Fkbp11 Fgb Ca3 Apoa2 Ces1e Lias Notch2
Acadl Dram2 Rps3a Reln Sigmar1 C4bpb Mgst1 Nherf1 Ndufaf8 Mvd Secisbp2l Srd5a1 Tuba1b Aox1 Ndufa3 Aif1 Snrnp25 Serpina10 Slc22a7 Mgmt Dusp11 Cd14 Tsku Urod Ccdc80
Gstp1 St3gal6 Tat Rpl39 Cops4 Btg2 Cuta Rpl29 Abcb11 Acad8 Tpt1 Bola1 Klkb1 Spcs3 Naxe Ptgr1 Naxd Rdh11 Upb1 Fth1 Tyrobp Sdc2 Psmb10 Cxcl12 Psmc4
Asgr1 Lrp1 Pfdn5 Yipf1 Ldha Alad Uqcrc2 Anapc5 Cope Samm50 RGD1565889 Rps8 Prdx4 Ugt2b15 Atf3 Nedd4 RT1-Da Fads1 Canx C1qa Ghdc Egfr Dpys Pxmp4 Dnase1l3
Guk1 Retsat Eif2s1 Dcxr Ibsp Urah Acadm Tln2 Ephx1 Prlr Acaa2 Rnf128 Ier2 Cyp2c22 C5h1orf210 Psmc2 Srsf11 Igfbp3 Aspg Clk4 Cldn3 Acsl4 Psmb3 Bet1 Shmt2
C1qb Atp5mc2 Lrpprc Pon1 Dhrs3 Ang Stac3 Mrpl18 Mdh2 Depp1 Mtarc2 RGD1564906 Nedd8 Acox2 Cdc42 Cpq Psmg1 Snrpel1 Fabp1 Calm2 Psmb7 RGD1309362 Nrep Csad Avpr1a
Cpa1 Stmn1 Iah1 Jtb Stmp1 Fcgrt Mpc1 Timm13 Uqcc2 Fads2 Psma4 Txndc15 Nsdhl Nme3 SULT1C1 Mrpl14 Alas2 Msrb1 Macroh2a1 Cox5a Gsta2 Atp5po Rbis Acads Acox1
G6pc1 Yipf5 Arap1 Ndufb8 Prdx1 Fam98a Cpb2 Mat1a Dhrs1 Lipc Adtrp Psma2 Pnrc1 Ehhadh Psme1 Pdia4 Lyve1 Exosc4 Lhpp Sod1 Wfdc2 Rpl32 Rab38 Rps10 Vamp4
Mrpl16 Ube2l6 Bmal1 Slc38a2 Pkdcc Rps11 Rps15 Cyp2c6 Slc10a1 H1f0 Ctla2a Plaat3 Gstm1 Gsta3 Ostf1 Acaa1b Gk Azgp1 Tmem223 Tmed9 Itpa Cela1 Prph Psmb9 Ces1c Ppp1r3c
Nr0b2 Mrps23 Psmc1 Rexo2 Fcna Pyroxd2 Rps6 Pccb Msmo1 Slc27a2 Slc25a25 Fmo1 Cyp17a1 Fabp7 Adh1c Plg Rpl12 Serping1 Prodh2 Khk Echdc1 Lamtor1 Anapc11 Rnls Rps19
Cmbl Cisd3 Tmbim6 Rps17 Pgrmc1 LOC685548 C9 Mrps35 Amacr Pmvk Cfi Crot Tmed7 Vps29 Eef2 Tmem97 Slc25a20 Rpl10 Xpo7 Mbl1 Nme2 Rheb Psme2 Mif Slc22a18
Apoe Irak1 Ubl4a Gstt3 Itm2c Asgr2 Akr1a1 Tmed10 Use1 Idi1 Tmem50a Cd74 Tspan12 Hacd2 Rpl10a

Gene set: Hydrocortisone-56 mg/kg in Corn Oil-Rat-Liver-5d
